Organism: Homo sapiens
Source: Enrichr library LINCS L1000 Chem Pert Consensus Sigs
Set type: genes differentially expressed after treatment with a drug or compound
Resource: https://maayanlab.cloud/sigcom-lincs/#/Download

Up-regulated or higher (245):
ZMYND8, CKLF, MNDA, TLR4, NXF3, SCGB1D2, PTTG1, SAMSN1, SORL1, MAMLD1, EFHC1, EIF5, LDOC1, IL2RG, MMP9, PAN2, CCKBR, ATRN, CCNA1, TCEAL9, CD83, DKK1, CTSG, HLA-DQA1, C5AR1,
PALMD, LYL1, KLRK1, SUSD4, CARD8, HEXB, IFT57, C7, KRT7, SERPINA1, CAST, RSRP1, TMT1A, RASSF2, POGLUT2, HSD17B2, TBC1D9, TF, PRKCQ, POU2AF1, PRKAR2B, ALDH1A3, HSPA5, NOSIP, BICD1,
BANK1, CXCL13, SLC25A37, PRKACB, TSEN2, IRS2, PTX3, NR1D2, BPIFA1, CNN3, AKT3, SOBP, VPS35, PEG3, ZNF83, HMGCS1, EHD3, SLC35F2, ENTPD4, TOX3, CYP4B1, PIK3CD, CDH2, PDPK1, PDIA4,
PDIA3, ZBTB43, SPRY2, UGT2B28, GULP1, NUP93, CLGN, GSAP, DNAJA3, LTB, MAGEA3, MCTP1, HLA-DMB, SERPINA5, PTPRN2, DHRS2, CTSA, PROM1, RABGAP1L, XK, BRD2, ARL6IP1, ABITRAM, ARHGEF40, ADAM19,
IGHMBP2, AKAP12, FBXO9, CYBB, ZNF331, PRNP, SGCE, GOLGA8A, ADRB2, PYGB, GNAS, BBX, ATP9A, IKZF1, CD96, MYH10, NFIB, CRISP3, CAPN2, BEX1, MS4A3, RGS4, LYST, PRSS12, SLC44A4,
TEX10, SCGB2A2, IL1RAP, NDUFB2, TRIM14, LGALS1, CANT1, PDGFC, ANXA1, PPP3CA, NVL, GPX1, FCGBP, ZNF573, LYPD1, AHNAK, ZBTB20, ANKS1A, RPL10, ITGB3, STK10, VIM, FILIP1L, TENT5C, JCHAIN,
FAM234B, EPB41L4B, CLU, AMIGO2, CPS1, MATN2, SPAG16, NUCB2, OVGP1, LGALS3, APOBEC3G, PXDN, MANF, TRMT13, MUC16, WT1, TSPAN13, VCAN, CRELD2, PAEP, SLC26A2, ATP11B, OXTR, REEP5, CXADR,
GLIPR1, JMJD6, GNG11, AFP, ARHGAP29, RGS16, BCHE, RBL2, KIAA0753, STAG3, FZD6, BPHL, THBS1, CAPRIN2, BCL2A1, CTSC, ABCC4, VPS13A, SDC4, ATP2B4, PKIG, MICAL2, MYLIP, SFRP1, PURA,
MAGEA6, APOA1, PRR11, S100A12, LCN2, APOB, IFI27, DLK1, OAT, MAGEA12, PTCH1, CROT, GZMK, FYB1, MVB12B, ARHGAP6, IARS2, FGL2, JAM3, LYZ, MXRA7, PIP, RPP40, TAL1, APOBEC3B,
HBEGF, RPN2, CCP110, TXNDC15, ROBO1, CDKN1B, CCDC181, IQGAP2, ADD3, CTSS, GZMA, PLPP2, EIF5A, ADA2, TWIST1, SMARCA1, ZNF721, MSMB, MEIS2, FCN1

Down-regulated or lower (249):
DACH1, DST, TMEM176B, CPM, ESD, KLK6, SLC6A14, CYP1B1, NUCB1, RNH1, TM2D3, CRABP2, IL32, NIT1, C1R, CLNS1A, RAB31, UBXN7, IFITM1, CP, SERPINB5, STC1, CFI, IDH2, CEMIP,
FXYD5, NRCAM, TRIP6, YWHAE, TLK2, SLC38A1, CRYAB, MKNK1, ZC3H13, SALL1, TIMM9, RTN2, BHMT2, SPINT1, AQP1, MET, MFGE8, TFPI, MAZ, FAM107A, ELN, ENG, PHLDA2, IMPA2, PAK1,
ZIC1, OSR2, PRDX2, SDHA, SUCLA2, MSRB1, BASP1, CA2, PLVAP, TNFAIP1, ASPA, CALM3, PDE4A, MME, ADAMTS5, ADCY3, CASP7, IPO13, CRLF1, CPA3, CA12, IFITM2, AOC1, SSBP2, ST18,
FXYD1, SLC2A5, THOC7, RBPJ, CDH5, ANKRD46, TRIM16, MALL, S100A7, NCOR2, FGG, PLPP3, LAPTM5, VWA1, LACTB2, NNMT, LEFTY1, LTF, DUOX2, MLF2, SMC1A, PWP1, PDK2, DAB2, PRSS8,
PUF60, MGP, C1QB, A2M, LTBR, RND3, F2RL1, TGFBR2, POLR2L, SLC39A6, TMEM176A, SLC37A4, CXCL5, TIE1, APOD, CLIC3, RCAN1, PKM, S100A8, TGM2, RAMP3, COX7A1, MTCL1, GRB14, STMN2,
EPS8, RHOA, RGCC, AREG, POGK, NOTCH3, SF3A2, AKR1C2, RARRES1, NPY1R, SPRR1B, NPDC1, SIGIRR, CCNB1IP1, HOXA10, TRAF5, EPS8L2, ATN1, SLC6A3, TUBB, PLXND1, SOCS1, IGFBP4, SLC17A3, RIDA,
NR2F2, DIP2C, AAMDC, MSX1, ZMYM2, SLCO4A1, HGD, C4BPA, CLIP3, LPCAT1, CDKN1C, AKR1C1, CALB1, FCN3, TCF7L1, MICU2, IRS1, SNED1, CHI3L1, CFB, MMP10, PEBP1, NAMPT, ALDOB, PDGFD,
PCSK1, FLT1, SYNGR3, MGLL, GSTA4, DLD, GPATCH8, GRIA2, NEFH, FGF9, PEA15, HLA-B, SLC7A11, FABP5, AGT, AXIN1, FABP7, MMP7, SELENOP, SERPING1, SNRK, NDRG1, EMP1, PLA2G2A, PRKCH,
ABCC3, PI3, PLIN2, MMADHC, ARID1A, CD99, S100P, MUC5B, AKR1C3, CXCL2, MMP12, GSTP1, SORBS2, TPM4, IGFBP5, CFD, MPZL2, G6PD, HBP1, YME1L1, IDO1, NDRG2, COMP, BGN, COQ8A,
SRGN, CRK, GLUL, LYPD3, COXFA4L2, LBP, CD74, AKR1B10, HBB, MREG, FOXG1, EBI3, ENPP2, ARPP19, AQP3, GPM6B, OLFML2B, VSNL1, ENPEP, TFF1, SP2, ASMTL, RHOD, LDB2

Gene list: VU-0415012
